Organism: Homo sapiens
Source: Enrichr library Table Mining of CRISPR Studies
Set type: hits from tables of published CRISPR screens

Genes (23):
ABCB1 BLK BTK CASD1 CD19 CD52 CD7 CNR1 CNR2 CXCR4 DCK EBF1 FLT3 LMO2 NR3C1 NUDT15 PAX5 PTCH1 RIP1 TAL1 TRAC TXNIP XPO1

Gene list: Applications systems editing genome, PMC6050675 (Table1)
Study: PMC6050675
